Experiment: NFKB1 INACTIVATION HUMAN GSE20667 CREEDSID GENE 2576 UP
Species: Homo sapiens
Database: ChEA3 benchmark signatures
Content: genes that go up after a single transcription factor is knocked out, knocked down or overexpressed (GEO study)

Genes (221):
ACTG1, ANKRD20A9P, ANKRD36B, ARL4C, ARRDC4, ATF4, BIRC2, BNIP3L, BRD2, BTF3, BTG1, CAMLG, CCDC28A, CCNB1IP1, CCNG1, CCNG2, CCNI, COMMD6, COX4I1, COX7A2, CREBRF, CS, CSNK2A2, CXCR4, CYFIP2,
CYTOR, DCK, EEF1A1, EEF1A1P9, EEF1B2, EEF1D, EEF1G, EEF2, EIF3D, EIF3E, EIF3F, EIF3H, EIF3L, EIF4A2, ELF1, EPB41L4A-AS1, ERP29, FAU, FDFT1, GABARAP, GALNT7, GAS5, GLRX, H1-0, H1-10,
H1-2, H2AC19, H2AC6, H2BC12, H2BC12L, H2BC5, H2BC7, HHIP-AS1, IER5, IFT20, IGBP1, IGF2R, IL7R, IMPDH2, INSIG1, IRX3, JUN, JUND, KLHDC2, KLHL24, KPNB1, LDHB, LETMD1, LTA4H, MIR1244-3,
MME, MOB1B, MSL2, MT-CO1, MT-CO2, MT-ND4, MT1H, MT1HL1, MT1X, MT2A, MXI1, MYB, MYL6, NACA, NACA4P, NAP1L1, NBPF11, NBPF14, NBPF15, NDRG1, NEIL3, NFKBIA, NONO, NOP53, NPC2,
NPIPB5, NPM1, NR3C1, OCIAD2, OSBPL8, PABPC1, PABPC3, PALM2AKAP2, PAPSS1, PELI2, PNRC1, POLR1D, PPP1CC, PTENP1, QARS, RACK1, RAD21, RAG1, RGS1, RHOH, RPL10, RPL11, RPL12, RPL13, RPL13A,
RPL14, RPL18, RPL18AP3, RPL19, RPL21, RPL22, RPL23A, RPL24, RPL26, RPL27, RPL27A, RPL28, RPL29, RPL3, RPL31, RPL32, RPL34, RPL35, RPL35A, RPL36, RPL36A, RPL37, RPL39, RPL4, RPL41,
RPL5, RPL6, RPL7, RPL7A, RPLP0, RPLP0P6, RPLP1, RPS11, RPS13, RPS14P3, RPS15A, RPS16, RPS18, RPS2, RPS20, RPS21, RPS23, RPS24, RPS25, RPS27, RPS27A, RPS29, RPS3, RPS3A, RPS4X,
RPS4Y1, RPS5, RPS6, RPS7, RPS8, RPS9, RPSA, RRAGC, RRAGD, SAC3D1, SELL, SERINC5, SETD1B, SLC25A3, SLC25A5, SLC38A2, SNHG1, SNHG6, SNHG7, SOX4, SRPK2, SSR2, ST3GAL5, STMN1, SUMO2,
TBL1XR1, TFDP2, TFRC, TMEM123, TOMM7, TOP2A, TPT1, TRAPPC8, TUBA1A, TXNIP, UBC, UBE2E3, UBN1, UGP2, VDAC2, VIM, YPEL5, ZBTB18, ZBTB44, ZFAS1, ZNF581
